Organism: Homo sapiens
Source: Enrichr library LINCS L1000 Chem Pert
Set type: genes differentially expressed after treatment with a drug or compound
Resource: https://clue.io/

Up-regulated or higher (63):
- AURKA (aurora kinase A)
- AXL (AXL receptor tyrosine kinase)
- BST2 (bone marrow stromal cell antigen 2)
- CAV1 (caveolin 1)
- CAVIN1 (caveolae associated protein 1)
- CCNB2 (cyclin B2)
- CD59 (CD59 molecule (CD59 blood group))
- CDV3 (CDV3 homolog)
- CHIC2 (cysteine rich hydrophobic domain 2)
- CNN3 (calponin 3)
- COL9A3 (collagen type IX alpha 3 chain)
- COTL1 (coactosin like F-actin binding protein 1)
- CRIM1 (cysteine rich transmembrane BMP regulator 1)
- CSRP1 (cysteine and glycine rich protein 1)
- CTSZ (cathepsin Z)
- CXCL2 (C-X-C motif chemokine ligand 2)
- CXCR4 (C-X-C motif chemokine receptor 4)
- CYP51A1 (cytochrome P450 family 51 subfamily A member 1)
- DLC1 (DLC1 Rho GTPase activating protein)
- DLK1 (delta like non-canonical Notch ligand 1)
- DPH2 (diphthamide biosynthesis 2)
- DUSP1 (dual specificity phosphatase 1)
- EFEMP1 (EGF-like fibulin extracellular matrix protein 1)
- ELF5 (E74 like ETS transcription factor 5)
- EPAS1 (endothelial PAS domain protein 1)
- ETS1 (ETS proto-oncogene 1, transcription factor)
- FOLR1 (folate receptor alpha)
- FXYD5 (FXYD domain containing ion transport regulator 5)
- GAL (galanin and GMAP prepropeptide)
- GLIPR1 (GLI pathogenesis related 1)
- H2BC12 (H2B clustered histone 12)
- H2BC12L (H2B clustered histone 12 like)
- H2BC7 (H2B clustered histone 7)
- H2BC8 (H2B clustered histone 8)
- HSPA8 (heat shock protein family A (Hsp70) member 8)
- IL7R (interleukin 7 receptor)
- ITPKB (inositol-trisphosphate 3-kinase B)
- JMJD6 (jumonji domain containing 6, arginine demethylase and lysine hydroxylase)
- JUN (Jun proto-oncogene, AP-1 transcription factor subunit)
- KIF14 (kinesin family member 14)
- KIF20A (kinesin family member 20A)
- KRT14 (keratin 14)
- LAPTM4B (lysosomal protein transmembrane 4 beta)
- LRRC59 (leucine rich repeat containing 59)
- MFSD12 (major facilitator superfamily domain containing 12)
- MYBL1 (MYB proto-oncogene like 1)
- NXN (nucleoredoxin)
- PDLIM5 (PDZ and LIM domain 5)
- PHACTR2 (phosphatase and actin regulator 2)
- PIEZO1 (piezo type mechanosensitive ion channel component 1 (Er blood group))
- PLK1 (polo like kinase 1)
- PTX3 (pentraxin 3)
- QKI (QKI, KH domain containing RNA binding)
- RBPMS (RNA binding protein, mRNA processing factor)
- REXO2 (RNA exonuclease 2)
- ROPN1B (rhophilin associated tail protein 1B)
- RRS1 (regulator of ribosome synthesis 1)
- SERPINE1 (serpin family E member 1)
- SLC25A13 (solute carrier family 25 member 13)
- SPHK1 (sphingosine kinase 1)
- TGFB1 (transforming growth factor beta 1)
- THBS1 (thrombospondin 1)
- TRPS1 (transcriptional repressor GATA binding 1)

Down-regulated or lower (98):
- AGR2 (anterior gradient 2, protein disulphide isomerase family member)
- AHCY (adenosylhomocysteinase)
- AHR (aryl hydrocarbon receptor)
- AKR1C1 (aldo-keto reductase family 1 member C1)
- AKR1C3 (aldo-keto reductase family 1 member C3)
- ALDH3A2 (aldehyde dehydrogenase 3 family member A2)
- ALOX5 (arachidonate 5-lipoxygenase)
- ANO1 (anoctamin 1)
- ATXN1 (ataxin 1)
- CCNE2 (cyclin E2)
- CD58 (CD58 molecule)
- CDH11 (cadherin 11)
- CDK1 (cyclin dependent kinase 1)
- CEACAM6 (CEA cell adhesion molecule 6)
- CFB (complement factor B)
- COL11A1 (collagen type XI alpha 1 chain)
- COL1A1 (collagen type I alpha 1 chain)
- COL3A1 (collagen type III alpha 1 chain)
- COL5A2 (collagen type V alpha 2 chain)
- CPA3 (carboxypeptidase A3)
- CPD (carboxypeptidase D)
- CSTA (cystatin A)
- DMAC2L (distal membrane arm assembly component 2 like)
- DUSP6 (dual specificity phosphatase 6)
- EDNRA (endothelin receptor type A)
- EGFL6 (EGF like domain multiple 6)
- EIF1AY (eukaryotic translation initiation factor 1A Y-linked)
- ENPP4 (ectonucleotide pyrophosphatase/phosphodiesterase 4)
- ETV1 (ETS variant transcription factor 1)
- FIS1 (fission, mitochondrial 1)
- FXYD3 (FXYD domain containing ion transport regulator 3)
- GAS7 (growth arrest specific 7)
- GATM (glycine amidinotransferase)
- GPI (glucose-6-phosphate isomerase)
- GPX1 (glutathione peroxidase 1)
- GREM1 (gremlin 1, DAN family BMP antagonist)
- GUCY1B1 (guanylate cyclase 1 soluble subunit beta 1)
- HBB (hemoglobin subunit beta)
- HCAR3 (hydroxycarboxylic acid receptor 3)
- HILPDA (hypoxia inducible lipid droplet associated)
- HMGA2 (high mobility group AT-hook 2)
- HOXA10 (homeobox A10)
- IDH1 (isocitrate dehydrogenase (NADP(+)) 1)
- ITM2C (integral membrane protein 2C)
- KDM5D (lysine demethylase 5D)
- KRT19 (keratin 19)
- LOC100272216
- MCM2 (minichromosome maintenance complex component 2)
- MCM3 (minichromosome maintenance complex component 3)
- MCM5 (minichromosome maintenance complex component 5)
- MCM6 (minichromosome maintenance complex component 6)
- MMP11 (matrix metallopeptidase 11)
- MXRA5 (matrix remodeling associated 5)
- MYRF (myelin regulatory factor)
- NAMPT (nicotinamide phosphoribosyltransferase)
- NIT2 (nitrilase family member 2)
- NPIPB3 (nuclear pore complex interacting protein family member B3)
- NUSAP1 (nucleolar and spindle associated protein 1)
- PCLAF (PCNA clamp associated factor)
- PCNA (proliferating cell nuclear antigen)
- PLAAT3 (phospholipase A and acyltransferase 3)
- PLS1 (plastin 1)
- PSMB8 (proteasome 20S subunit beta 8)
- PSMB9 (proteasome 20S subunit beta 9)
- RAMP1 (receptor activity modifying protein 1)
- RARRES2 (retinoic acid receptor responder 2)
- RETREG1 (reticulophagy regulator 1)
- RNASE4 (ribonuclease A family member 4)
- RPS4Y1 (ribosomal protein S4 Y-linked 1)
- RRM2 (ribonucleotide reductase regulatory subunit M2)
- SCNN1A (sodium channel epithelial 1 subunit alpha)
- SEL1L3 (SEL1L family member 3)
- SLC2A10 (solute carrier family 2 member 10)
- SLC44A4 (solute carrier family 44 member 4)
- SMPDL3A (sphingomyelin phosphodiesterase acid like 3A)
- SPAG4 (sperm associated antigen 4)
- SPON2 (spondin 2)
- SULF1 (sulfatase 1)
- SYBU (syntabulin)
- SYT1 (synaptotagmin 1)
- TFF3 (trefoil factor 3)
- THY1 (Thy-1 cell surface antigen)
- TMEM176B (transmembrane protein 176B)
- TMEM45A (transmembrane protein 45A)
- TNFSF10 (TNF superfamily member 10)
- TOMM70 (translocase of outer mitochondrial membrane 70)
- TOP2A (DNA topoisomerase II alpha)
- TSPAN1 (tetraspanin 1)
- TSPAN13 (tetraspanin 13)
- TSPAN8 (tetraspanin 8)
- UBE2A (ubiquitin conjugating enzyme E2 A)
- UBE2C (ubiquitin conjugating enzyme E2 C)
- UCHL1 (ubiquitin C-terminal hydrolase L1)
- UCP2 (uncoupling protein 2)
- VCAN (versican)
- VEGFA (vascular endothelial growth factor A)
- ZFPM2 (zinc finger protein, FOG family member 2)
- ZWINT (ZW10 interacting kinetochore protein)

Gene set: LJP009 PC3 24H-ON-01910-1.11
